CPC006 NCIH596 6H-ski ii-40.0
Homo sapiens, Enrichr library LINCS L1000 Chem Pert

Set type: genes differentially expressed after treatment with a drug or compound
Resource: https://clue.io/

Up-regulated or higher (145):
DNMT1, RBKS, CEP57, PLXDC1, ATP5MJ, SLC22A1, RNASEH2A, KHSRP, BRD3OS, INPP5B, ATP2C1, IMPDH1, PWP1, TBC1D1, PPP1R14B, SIKE1, CLTB, NBR1, SLC29A1, WASHC3, ERC2, ESR1, XK, CD80, ESYT1,
TCP11L1, SLC30A10, SOD2, IMPG1, ARHGAP22, VEGFA, NR4A2, RELB, PDK3, PODXL, C5, PLSCR2, RFX1, H2BC8, PRDM16, TRPM3, GNRHR, SLC38A6, IGF2R, KAZN, KERA, ETAA1, MARS1, MSX1, CFAP68,
ELK4, RIMS2, NRXN2, ZNF821, HTR5A, PRLR, IL22RA1, SLC35E1, ACAA2, SSTR3, KCNK5, PLXNB1, SQLE, SCAF4, SRC, ARHGAP26, LMO4, PPIA, ECEL1, RFPL2, PPFIBP2, ING1, SERPINB13, DICER1, MAPK1IP1L,
CDK10, ACTL7A, NCR1, ARHGAP19, PDGFRL, POLR2I, PIN1P1, UBR7, CTDP1, MT1G, SOX11, INF2, SLC22A5, TCP10L3, PLS3, INTS9, MTMR7, SNAPC3, MEIS3P1, POLR3F, PRR14, LILRB3, HLA-DRA, SPINK2, NCAPD2,
HAVCR1, ATP2B3, SRPK3, MEST, ABHD6, DSP, GABPB1, PTMA, NFE2L1, IL21R, SLC38A7, CDC14B, PLXNB2, NRP1, DDB2, NCR3, OGT, MTERF4, ARHGAP12, SPN, DNAH9, PLXNA1, CPOX, SRGN, PRDM10,
SPPL2B, FZD1, VCAN, POLR2J, FBXO7, ENPP1, RAB27A, CEP76, AZU1, OSBPL7, SRCAP, POU3F2, APMAP, PRX, SFRP1, MAP2K2, LEPR, KCNJ12, ADRB2, PLP1

Down-regulated or lower (62):
CBFA2T2 ATP13A3 DRD1 DDX19A NRF1 IFNA2 CDC14B CLDN7 PTPRK BBS10 BMP3 CCL19 RASGRF1 C2CD2 CLN3 CCDC25 LARP1 FAM53B PTGS1 TMED10 LDB3 AKR1C1 NRSN2 GCAT DPYD
ADSS2 APC2 BTN2A1 ARL2BP BCLAF1 ATXN7L1 CCL5 BRCA2 CETN2 CLCN6 MFSD1 ACSBG1 CDH9 CASKIN2 ADRB3 CD81 ALOX5AP UBE3C BRD4 SMIM7 KCTD5 ANKRD12 EHMT1 FAM163A SPX
CYTL1 ARID3B ADCY2 DENR NR2E1 NUP153 BCL2 DSCR4 NR2C2 ELOC EP300 CCNL2
